Gene set: CRCGN010_HEPG2_24H:D18
Species: Homo sapiens
Database: Harmonizome dataset Carcinogenome Chemical Perturbation Carcinogenicity Signatures
Description: dioxane 1.27 um perturbation at 24 h in HEPG2 (Carcinogenome)
Set type: small molecule perturbation
Association: gene-small molecule perturbation associations by differential expression of gene following small molecule perturbation
Measurement: gene expression by L1000 assay

Increased expression (29):
- CXCL2 (C-X-C motif chemokine ligand 2)
- AMDHD2 (amidohydrolase domain containing 2)
- CHN1 (chimerin 1)
- ADRB2 (adrenoceptor beta 2)
- STK10 (serine/threonine kinase 10)
- CLPX (caseinolytic mitochondrial matrix peptidase chaperone subunit X)
- GSTZ1 (glutathione S-transferase zeta 1)
- SNAP25 (synaptosome associated protein 25)
- DENND2D (DENN domain containing 2D)
- GPATCH8 (G-patch domain containing 8)
- DIPK1A (divergent protein kinase domain 1A)
- IKBKE (inhibitor of nuclear factor kappa B kinase subunit epsilon)
- IKZF1 (IKAROS family zinc finger 1)
- POLR2K (RNA polymerase II, I and III subunit K)
- MAMLD1 (mastermind like domain containing 1)
- UBQLN2 (ubiquilin 2)
- ABCC5 (ATP binding cassette subfamily C member 5)
- TIAM1 (TIAM Rac1 associated GEF 1)
- P4HTM (prolyl 4-hydroxylase, transmembrane)
- CCNA1 (cyclin A1)
- SMAD3 (SMAD family member 3)
- POLG2 (DNA polymerase gamma 2, accessory subunit)
- GPER1 (G protein-coupled estrogen receptor 1)
- SHB (SH2 domain containing adaptor protein B)
- ALDOC (aldolase, fructose-bisphosphate C)
- MMD (monocyte to macrophage differentiation associated)
- ADAMTS2 (ADAM metallopeptidase with thrombospondin type 1 motif 2)
- EVI2A (ecotropic viral integration site 2A)
- LASP1 (LIM and SH3 protein 1)

Decreased expression (25):
- GNAS (GNAS complex locus)
- ST6GALNAC2 (ST6 N-acetylgalactosaminide alpha-2,6-sialyltransferase 2)
- DNAJA3 (DnaJ heat shock protein family (Hsp40) member A3)
- ADI1 (acireductone dioxygenase 1)
- ACAA1 (acetyl-CoA acyltransferase 1)
- HMGCS1 (3-hydroxy-3-methylglutaryl-CoA synthase 1)
- WASHC4 (WASH complex subunit 4)
- HSD17B11 (hydroxysteroid 17-beta dehydrogenase 11)
- RNF167 (ring finger protein 167)
- HMG20B (high mobility group 20B)
- TLE1 (TLE family member 1, transcriptional corepressor)
- PCNA (proliferating cell nuclear antigen)
- CNDP2 (carnosine dipeptidase 2)
- EIF5 (eukaryotic translation initiation factor 5)
- NVL (nuclear VCP like)
- HACD3 (3-hydroxyacyl-CoA dehydratase 3)
- FIS1 (fission, mitochondrial 1)
- IDH1 (isocitrate dehydrogenase (NADP(+)) 1)
- ZNF133 (zinc finger protein 133)
- OXA1L (OXA1L mitochondrial inner membrane insertase)
- RNF130 (ring finger protein 130)
- BANP (BTG3 associated nuclear protein)
- CHIC2 (cysteine rich hydrophobic domain 2)
- NUP58 (nucleoporin 58)
- XPC (XPC complex subunit, DNA damage recognition and repair factor)
